Gene set: OXSR1 knockdown 96h HA1E
Species: Homo sapiens
Database: Enrichr library L1000 Kinase and GPCR Perturbations
Set type: genes differentially expressed after knockdown, knockout, mutation or overexpression of the named gene
Resource: https://clue.io/

Up-regulated or higher (300):
SIRT3, CC2D2B, FOXL1, FLRT1, ZNF518A, RUNDC3A, SCN10A, GOLGA2P5, SLC16A8, KCNQ1, RGS14, MPIG6B, DNMT1, BBS10, MAP2K5, MEGF8, SNHG3, GRTP1, ASIC2, PPIA, GFRA2, C3orf18, MTRF1L, FAF2, FSTL4,
PCDHA10, LOC202181, CHD9, SCNN1G, DTNB, FLCN, LOC400084, RGR, SYT5, CRYBB2P1, FLJ11292, ZBTB7C, POMT2, RBM19, PDE4C, RPL23A, RPS29, KERA, H2AX, RPLP1, RPL7, LETM1, PLAGL2, CCN2, NTSR2,
ATP4B, CCDC15, MBTD1, VENTXP1, ERN2, FOXJ1, NPHP1, KRIT1, MFSD11, DDX42, ZNF335, CNOT4, CC2D1A, SERPINB10, ALPK1, PDX1, ZNF23, MTHFR, GFOD3P, C2orf42, ADGB, DDR1-DT, CACNB4, ADAM22, HAUS2,
RPL35A, FAM106A, DNAI2, SERPINA10, ETFDH, RAX, GAPDH, COA1, ARSF, NAT8B, FN3K, RGS11, TPT1, MAP2K7, PODNL1, DNAJC16, FAM224A, SACK1E, GRIA3, LENEP, TAOK3, SIX3, BAIAP3, LINC00260, OR7C1,
DNAI1, RND3, RIMS2, VEZT, ABHD18, CHRND, ISG20L2, TPI1, SLC15A1, SUZ12P1, ZFX, DRICH1, URB1, RAPGEF2, ADAMTSL2, CIB2, SCAPER, ATP2B3, EDRF1, ZXDB, SHC3, DNAH9, CNGB3, GRAP2, IL21,
GCGR, PRDM10, ZMYND10, TREH, PPARA, C22orf31, C2CD3, SOAT2, NACA, NEK1, TIAM1, ZNF362, CD84, RPS24, TBL1Y, ZC3H7B, ABCC6, KCNA4, NECTIN1, FOXD2, ACHE, SH2D3C, HCRT, TMEM209, INKA2,
H4C7, TFDP3, RPL18, CNTLN, DLGAP1, FBXL18, ADRA1A, WNT1, ELAC2, CHRNA6, DCAKD, RBP4, TCL6, IFT27, PACRG, LILRA1, REPS1, SEMA4G, GPR32, RPS19, GON4L, EEF1A1, LRRC49, LHX5, ERC2-IT1,
ERC1, KCNC2, MAU2, TRBV10-2, HCRTR1, LCMT2, DNAH7, KLHL25, TMEM39B, FAM182B, DNAH3, THRA, OR3A2, MON2, HTR1A, EGFR, CPLANE2, CLN8, DYM, ALDOC, RPL13A, SUN1, LOC100507164, TMEM238L, ENTPD7,
WNT2B, CHST8, DAPP1, SMC1A, DNAJC15, NPHS1, ELP6, STEAP1, TNKS, LAMA1, CRY2, TAGLN, TEP1, PDIA2, LILRA2, CYP7B1, BCL2L10, NAA40, SDHB, EPHA1, IL17A, TOP3A, TCP10L3, RPL27, LPAL2,
MSH3, RAD52, IKZF1, LOC647070, FLJ42627, B3GALT5, CYP7A1, FAM120C, LCAT, CCDC28B, ATF7IP, VPS13B, MTRF1, TMEM212, DBF4B, KHK, APAF1, ARHGEF16, MYT1, VSX1, ZNF224, SCIN, DYNC2I1, OTUD4, LAMC3,
MIP, CCDC40, ZNF576, ESRRA, MAP3K13, ZNRF4, HDAC3, RPL5, TLX2, SPTLC3, HTR4, PFN1, MEPE, QTGAL, DCAF13, USP2, TIMELESS, CEP83, RPL17, POLR1B, CFAP410, BAZ1B, TAOK1, TTC38, GIPR,
RPS3A, MTMR8, TIAL1, PXDN, ADGRB2, N4BP2L1, PRDM16, NOX3, KIAA0894, CCDC30, BRINP2, RPS28, H6PD, MMP24, PIWIL2, KIF1A, ZNF174, PCYT1B, RPS2P45, RTEL1, ZFR2, PROZ, SPEF1, FLJ13224, PCDHGA8

Down-regulated or lower (300):
PRELID3A, AVPR2, TCP11L1, ACTR3, GJA1, ZNF221, PDGFB, MVD, IKZF2, OBSCN, INE1, LGALS13, SLC39A9, OR3A3, CLASP2, IL1RAPL2, TIAM2, SCARB1, OR1E1, ART1, OR1F2P, COL19A1, ZNF507, FMNL1, OR7C2,
DIAPH3, FGF16, KRT32, RUNX1, TRIT1, MLLT10, CHRM4, ACRV1, TRD, GJB4, CRYBA4, CHRNB3, GFM1, GNAT2, ZNF287, SLC6A5, HABP4, PSMB1, DPF3, TAS2R13, LIMD1, SCN4A, NFKB2, H4C5, OCLM,
PARD6B, FANCA, KRTAP5-9, P2RY4, SLC7A4, CASQ1, SMU1, NRBP1, MRPL22, EPO, STX2, CABP5, SP2, OR1D2, BTF3, AGO4, APOOL, PKP3, CCR8, EXOSC7, XYLB, KIAA1654, OXSR1, NXPH4, OSBPL10,
NDUFB4, NIPSNAP3B, ST7L, TSN, PDLIM7, CDKL5, LINC00339, KLF8, TCF20, IFNW1, TMLHE, KRT83, NRL, PPP1R13L, TAAR2, PRY, PEX16, RNF185, GPR50, CAMKK2, ADAM5, KRT37, HTR1D, MBNL1, BMP8B,
QRICH1, ELL, TRGV5, SLC25A30, CRYGB, ADAM20, COPB2, IKZF4, KRT33A, GADD45GIP1, OVOL1, LIG3, KIF5A, PCDHA2, SLC49A3, GEMIN2, PPP1R2, DUSP13B, MGAT3, NYX, OR5I1, ZIM2, NDUFAF5, CYLC1, KRT8P12,
CCZ1, MAP7D3, SLC30A3, TAS2R7, MAFK, POLDIP3, CEMIP2, IFNA10, PDHX, PCDHGB6, OR12D3, RSU1, SRCAP, OR6A2, H2AP, KRT36, FGF22, RBBP9, ULK4, ZNF205-AS1, NPAP1, DHX9, PLAC4, IFNA14, H4C4,
LOXL2, MOS, TRAPPC3, WDR62, CCIN, SLC6A6, DCC, CACNA1I, KLK15, BMP10, OR2B6, STARD3, SNX15, TAAR3P, CRH, CELF1, H2BC13, FCGR1A, DHX34, NAGLU, DOCK9, RECQL5, PEX13, SENP2, ARHGAP1,
KCNMB2, TXNRD2, PIP5K1A, PPIE, TRMT9B, PIGB, EXOC6B, SSTR1, PPP4R2, MARK2, ACSBG2, H3C6, CAPN11, FAM204A, SPDEF, FMR1, INPP5K, STXBP5L, CD40LG, PRO2012, PCMT1, COL4A1, SLC24A2, IFNA7, WDR55,
H4C6, FMO6P, ARK2N, OR1A1, CYLC2, DENND6B, RAD51D, ZNF550, GRB10, GPR15, POU2F2, SLC35A1, LYZL6, MT4, PAX9, FNDC8, LOC79015, STAT2, STRN, TUBA8, DCAF17, SIKE1, GRM6, PCNP, TUBB6,
TAPBP, KDM4C, RRP8, CCSER2, OPRL1, PPP5C, TNK2, JPH3, TUBGCP5, GPR21, WNT6, GADD45B, CASP8, FBXO22, TADA2A, ZFPL1, WWTR1, RRP9, PLD2, SPTLC2, GUCY1B2, C5AR2, GAGE1, SMIM2, RIT2,
GLE1, HOXA4, RELA, YY2, OCM2, PDLIM5, KCNJ14, FZD8, PCYT1A, CYRIB, MC5R, EPS15L1, WRNIP1, ZNF408, ZBTB22, GAD2, GALR3, CRLF2, SRF, RANBP3, TAF6L, H2AC4, TMEM184B, UPF1, PACC1,
RAB7A, SMIM8, IFNA17, HPCAL4, CHRNE, TRDMT1, MMP26, CCN1, THRAP3, POP4, AP4E1, SERPINE1, SIRT6, UBQLN3, MAL, TOP3B, TCF3, POU3F2, PIK3R5, DYNC1LI1, EHMT1, B3GALT1, NMD3, PPP1R3A, TULP2
